Organism: Homo sapiens
Source: Harmonizome dataset Tahoe Therapeutics Tahoe 100M Perturbation Atlas
Set type: drug perturbation
Association: gene-drug perturbation associations by differential expression of gene following drug perturbation
Measurement: gene expression by RNA-seq

Increased expression (100):
- TXNRD1 (thioredoxin reductase 1)
- LRP1B (LDL receptor related protein 1B)
- TMTC2 (transmembrane O-mannosyltransferase targeting cadherins 2)
- GCLC (glutamate-cysteine ligase catalytic subunit)
- STAT1 (signal transducer and activator of transcription 1)
- LAMC2 (laminin subunit gamma 2)
- LANCL2 (LanC like glutathione S-transferase 2)
- GBE1 (1,4-alpha-glucan branching enzyme 1)
- MKI67 (marker of proliferation Ki-67)
- ZMYND8 (zinc finger MYND-type containing 8)
- FAM13A (family with sequence similarity 13 member A)
- OSMR (oncostatin M receptor)
- ZBTB20 (zinc finger and BTB domain containing 20)
- PATJ (PATJ crumbs cell polarity complex component)
- ARRDC3 (arrestin domain containing 3)
- CAMTA1 (calmodulin binding transcription activator 1)
- CYP24A1 (cytochrome P450 family 24 subfamily A member 1)
- SOD2 (superoxide dismutase 2)
- ADGRF1 (adhesion G protein-coupled receptor F1)
- CES1 (carboxylesterase 1)
- LMO7 (LIM domain 7)
- ANKRD12 (ankyrin repeat domain 12)
- SEMA3C (semaphorin 3C)
- CTNND1 (catenin delta 1)
- ARHGEF12 (Rho guanine nucleotide exchange factor 12)
- NGLY1 (N-glycanase 1)
- PLOD2 (procollagen-lysine,2-oxoglutarate 5-dioxygenase 2)
- ADAM17 (ADAM metallopeptidase domain 17)
- RAB27B (RAB27B, member RAS oncogene family)
- EFNA5 (ephrin A5)
- DOCK5 (dedicator of cytokinesis 5)
- DSPP (dentin sialophosphoprotein)
- BOD1L1 (biorientation of chromosomes in cell division 1 like 1)
- PTEN (phosphatase and tensin homolog)
- FRY (FRY microtubule binding protein)
- NRIP1 (nuclear receptor interacting protein 1)
- EIF4B (eukaryotic translation initiation factor 4B)
- ZNF292 (zinc finger protein 292)
- CTNNA1 (catenin alpha 1)
- RABGEF1 (RAB guanine nucleotide exchange factor 1)
- PDE4D (phosphodiesterase 4D)
- CENPF (centromere protein F)
- GOLGB1 (golgin B1)
- PARP14 (poly(ADP-ribose) polymerase family member 14)
- MGAT4C (MGAT4 family member C)
- BRWD3 (bromodomain and WD repeat domain containing 3)
- ESCO1 (establishment of sister chromatid cohesion N-acetyltransferase 1)
- RNF149 (ring finger protein 149)
- MON2 (MON2 regulator of endosome-to-Golgi trafficking)
- MGST1 (microsomal glutathione S-transferase 1)
- IFI6 (interferon alpha inducible protein 6)
- DDX17 (DEAD-box helicase 17)
- TMF1 (TATA element modulatory factor 1)
- MGAT5 (alpha-1,6-mannosylglycoprotein 6-beta-N-acetylglucosaminyltransferase)
- ZBTB1 (zinc finger and BTB domain containing 1)
- ELF3 (E74 like ETS transcription factor 3)
- ANKRD11 (ankyrin repeat domain 11)
- TMEM45B (transmembrane protein 45B)
- PRELID2 (PRELI domain containing 2)
- RBBP6 (RB binding protein 6, ubiquitin ligase)
- VEGFA (vascular endothelial growth factor A)
- KCNK1 (potassium two pore domain channel subfamily K member 1)
- BLZF1 (basic leucine zipper nuclear factor 1)
- WDR26 (WD repeat domain 26)
- TNIP1 (TNFAIP3 interacting protein 1)
- MCL1 (MCL1 apoptosis regulator, BCL2 family member)
- EIF2AK2 (eukaryotic translation initiation factor 2 alpha kinase 2)
- SENP5 (SUMO specific peptidase 5)
- ASH1L (ASH1 like histone lysine methyltransferase)
- ALPK1 (alpha kinase 1)
- EEF1A1 (eukaryotic translation elongation factor 1 alpha 1)
- TBC1D22A (TBC1 domain family member 22A)
- SP3 (Sp3 transcription factor)
- UBR5 (ubiquitin protein ligase E3 component n-recognin 5)
- TRIP12 (thyroid hormone receptor interactor 12)
- MYH9 (myosin heavy chain 9)
- ADAM10 (ADAM metallopeptidase domain 10)
- PHF21A (PHD finger protein 21A)
- ZFC3H1 (zinc finger C3H1-type containing)
- ACSL3 (acyl-CoA synthetase long chain family member 3)
- N4BP2 (NEDD4 binding protein 2)
- METTL15 (methyltransferase 15, mitochondrial 12S rRNA N4-cytidine)
- ACBD3 (acyl-CoA binding domain containing 3)
- ANO6 (anoctamin 6)
- ARHGAP32 (Rho GTPase activating protein 32)
- RTN4 (reticulon 4)
- UBAC2 (UBA domain containing 2)
- ZC3H11A (zinc finger CCCH-type containing 11A)
- VPS13B (vacuolar protein sorting 13 homolog B)
- CPEB2 (cytoplasmic polyadenylation element binding protein 2)
- TBL1X (transducin beta like 1 X-linked)
- MPZL3 (myelin protein zero like 3)
- MDM2 (MDM2 proto-oncogene)
- KDM5A (lysine demethylase 5A)
- CSGALNACT1 (chondroitin sulfate N-acetylgalactosaminyltransferase 1)
- ZNF148 (zinc finger protein 148)
- CTTN (cortactin)
- DDX6 (DEAD-box helicase 6)
- COPA (coat protein complex I subunit alpha)
- FNIP1 (folliculin interacting protein 1)

Decreased expression (100):
GAPDH, ERO1A, LOC112694756, THSD4, FTH1, H1-0, PHLDA1, FTL, TPT1, ARIH1, RPLP1, PABPC1, HSPA5, CEACAM6, MYOF, MT2A, RAB7A, EGR1, PTPRM, TMSB10, AGO2, EGFR, ANXA2, HOMER1, NPAS2,
NABP1, SEMA4B, RPLP0, INTS6, ACTG1, GRAMD1B, CXCL8, MORF4L2, EIF1, WASF2, HDLBP, RBPJ, RPL35A, RPS3, SPAG9, HSP90B1, RPS25, RACK1, PDLIM5, UVRAG, SEC61G, RNMT, MCTP1, ZSWIM6, PHLDB2,
ANKRD37, ARF1, SPDYA, SHANK2, RPS24, TOP1, HBP1, BTG1, ENO1, ABLIM1, DDX5, CSNK1E, HILPDA, MYO1E, GM2A, FOSB, AP1S3, SMAD3, PITPNC1, NR4A1, IER3, IMMP2L, SMYD3, PNRC1, KCMF1,
CAV1, RPS8, MAP7, RUNX1, KDM3A, RPL8, HERC4, RICTOR, GRB10, NEDD4L, PER1, SMOC1, CCND1, UGDH, MT1X, FLNA, SEC24A, EMP1, NR4A2, NSUN6, COPB2, LDHA, CSTB, CMIP, EEF2

Gene list: olaparib_NCI-H1573
olaparib perturbation in NCI-H1573 cell line (Tahoe Therapeutics)
